Gene list: Loperamide (hydrochloride)_J82
Species: Homo sapiens
Database: Harmonizome dataset Tahoe Therapeutics Tahoe 100M Perturbation Atlas
Description: Loperamide (hydrochloride) perturbation in J82 cell line (Tahoe Therapeutics)
Set type: drug perturbation
Association: gene-drug perturbation associations by differential expression of gene following drug perturbation
Measurement: gene expression by RNA-seq

Increased expression (100):
UGCG, HSP90B1, FTL, GOLGA4, UBA6, NUP58, B2M, ZNF841, KMT2E, ZNF292, SPAG9, ADM, NPM1, KTN1, MT2A, SET, TMF1, DPM1, MSN, RPS2, ARRDC3, RIOK3, RLF, HSP90AB1, ESYT2,
ERO1A, RAB6A, RAB8B, BNIP3, SRP54, MAP4K5, DENND4C, TPD52, HILPDA, RNF145, UBQLN1, RPL21, KMT2C, BRD2, USP3, RAB18, ACBD3, SUCO, SF3B2, MXI1, FXR1, NAV2, NGLY1, BHLHE40, NCKAP1,
HNRNPR, TPM3, PRP4K, AKAP12, ELL2, ELF2, PDS5B, H1-4, HELZ, SLMAP, SREK1, CKAP5, NOP58, KDM6A, WSB1, CCNL1, RYBP, ACSL3, PNN, OPTN, UACA, TSC22D2, DNAJC21, MINDY2, RSRC2,
CNBP, MEF2A, IRS2, TPX2, PIK3C2A, USP12, ADAM9, NUP153, ELP2, SLTM, CHD1, SCAF11, FNBP4, NAP1L1, HNRNPDL, RBM27, PPIG, SRRM1, SLC2A3, GOLT1B, BTAF1, QKI, KIF5B, RNMT, DSTN

Decreased expression (100):
- FN1 (fibronectin 1)
- EXT1 (exostosin glycosyltransferase 1)
- NALF1 (NALCN channel auxiliary factor 1)
- SERPINE1 (serpin family E member 1)
- CD44 (CD44 molecule (IN blood group))
- AHNAK (AHNAK nucleoprotein)
- IGFBP3 (insulin like growth factor binding protein 3)
- GAPDH (glyceraldehyde-3-phosphate dehydrogenase)
- GLIS3 (GLIS family zinc finger 3)
- PHLDB2 (pleckstrin homology like domain family B member 2)
- HLA-B (major histocompatibility complex, class I, B)
- SMURF2 (SMAD specific E3 ubiquitin protein ligase 2)
- TRIO (trio Rho guanine nucleotide exchange factor)
- DCBLD2 (discoidin, CUB and LCCL domain containing 2)
- FTH1 (ferritin heavy chain 1)
- FLNB (filamin B)
- ERBIN (erbb2 interacting protein)
- PALM2AKAP2 (PALM2 and AKAP2 fusion)
- ASAP1 (ArfGAP with SH3 domain, ankyrin repeat and PH domain 1)
- SLIT2 (slit guidance ligand 2)
- RBMS3 (RNA binding motif single stranded interacting protein 3)
- PHACTR1 (phosphatase and actin regulator 1)
- ANXA2 (annexin A2)
- OSMR (oncostatin M receptor)
- COL5A1 (collagen type V alpha 1 chain)
- F3 (coagulation factor III, tissue factor)
- SLC12A8 (solute carrier family 12 member 8)
- ENO1 (enolase 1)
- ACTG1 (actin gamma 1)
- GNB1 (G protein subunit beta 1)
- LOC112694756 (uncharaterized LOC112694756)
- VEGFC (vascular endothelial growth factor C)
- ZBTB20 (zinc finger and BTB domain containing 20)
- DIAPH3 (diaphanous related formin 3)
- FNDC3B (fibronectin type III domain containing 3B)
- PODXL (podocalyxin like)
- TMSB10 (thymosin beta 10)
- PTPRG (protein tyrosine phosphatase receptor type G)
- PTK2 (protein tyrosine kinase 2)
- ASPH (aspartate beta-hydroxylase)
- STARD13 (StAR related lipid transfer domain containing 13)
- FLNA (filamin A)
- LPP (LIM domain containing preferred translocation partner in lipoma)
- SMYD3 (SET and MYND domain containing 3)
- AKT3 (AKT serine/threonine kinase 3)
- ZSWIM6 (zinc finger SWIM-type containing 6)
- ABL2 (ABL proto-oncogene 2, non-receptor tyrosine kinase)
- TUBB (tubulin beta class I)
- SEMA5A (semaphorin 5A)
- ABI3BP (ABI family member 3 binding protein)
- IMMP2L (inner mitochondrial membrane peptidase subunit 2)
- LDHA (lactate dehydrogenase A)
- UGGT2 (UDP-glucose glycoprotein glucosyltransferase 2)
- EIF4G3 (eukaryotic translation initiation factor 4 gamma 3)
- CCBE1 (collagen and calcium binding EGF domains 1)
- INTS6 (integrator complex subunit 6)
- KLF7 (KLF transcription factor 7)
- UBC (ubiquitin C)
- PTPRF (protein tyrosine phosphatase receptor type F)
- ACTN1 (actinin alpha 1)
- TXNRD1 (thioredoxin reductase 1)
- PRRC2B (proline rich coiled-coil 2B)
- ITGA3 (integrin subunit alpha 3)
- MAP1B (microtubule associated protein 1B)
- DLG1 (discs large MAGUK scaffold protein 1)
- PLCB4 (phospholipase C beta 4)
- VCL (vinculin)
- RAD51B (RAD51 paralog B)
- HEG1 (heart development protein with EGF like domains 1)
- FOXP1 (forkhead box P1)
- HLA-C (major histocompatibility complex, class I, C)
- DST (dystonin)
- TENM3 (teneurin transmembrane protein 3)
- HSPA5 (heat shock protein family A (Hsp70) member 5)
- ZNF804A (zinc finger protein 804A)
- DPYD (dihydropyrimidine dehydrogenase)
- FARP1 (FERM, ARH/RhoGEF and pleckstrin domain protein 1)
- RAB7A (RAB7A, member RAS oncogene family)
- NSD2 (nuclear receptor binding SET domain protein 2)
- TFPI (tissue factor pathway inhibitor)
- VIM (vimentin)
- PTPRK (protein tyrosine phosphatase receptor type K)
- RALY (RALY heterogeneous nuclear ribonucleoprotein)
- ACTN4 (actinin alpha 4)
- SEC61A1 (SEC61 translocon subunit alpha 1)
- MICAL2 (microtubule associated monooxygenase, calponin and LIM domain containing 2)
- IQCJ-SCHIP1 (IQCJ-SCHIP1 readthrough)
- SIPA1L3 (signal induced proliferation associated 1 like 3)
- WNT5B (Wnt family member 5B)
- SAMD4A (sterile alpha motif domain containing 4A)
- DDAH1 (dimethylarginine dimethylaminohydrolase 1)
- MAP4 (microtubule associated protein 4)
- BRIP1 (BRCA1 interacting DNA helicase 1)
- FHIT (fragile histidine triad diadenosine triphosphatase)
- NAV1 (neuron navigator 1)
- VGLL3 (vestigial like family member 3)
- ABCA1 (ATP binding cassette subfamily A member 1)
- SRGAP1 (SLIT-ROBO Rho GTPase activating protein 1)
- RAI14 (retinoic acid induced 14)
- PARD3B (par-3 family cell polarity regulator beta)
